# 5-Ethynyluracil

Organism: Homo sapiens
Source: Harmonizome dataset DeepCoverMOA Drug Mechanisms of Action
Set type: drug perturbation
Association: gene-small molecule associations by differential expression of gene following small molecule perturbation
Measurement: protein expression by mass spectrometry

High expression (99):
- ANKRD24 (ankyrin repeat domain 24)
- ENO1 (enolase 1)
- HNRNPU (heterogeneous nuclear ribonucleoprotein U)
- H2BC20P (H2B clustered histone 20, pseudogene)
- FSD1L (fibronectin type III and SPRY domain containing 1 like)
- RPL37 (ribosomal protein L37)
- RPL13 (ribosomal protein L13)
- SLC25A39 (solute carrier family 25 member 39)
- SERF2 (small EDRK-rich factor 2)
- PRDX1 (peroxiredoxin 1)
- GEM (GTP binding protein overexpressed in skeletal muscle)
- BCL3 (BCL3 transcription coactivator)
- CCDC73 (coiled-coil domain containing 73)
- RPL10 (ribosomal protein L10)
- S100A6 (S100 calcium binding protein A6)
- RPL10A (ribosomal protein L10a)
- REXO5 (RNA exonuclease 5)
- ARNT2 (aryl hydrocarbon receptor nuclear translocator 2)
- OGG1 (8-oxoguanine DNA glycosylase)
- RPL32 (ribosomal protein L32)
- BOK (BCL2 family apoptosis regulator BOK)
- MOCOS (molybdenum cofactor sulfurase)
- RYBP (RING1 and YY1 binding protein)
- PPP2R2D (protein phosphatase 2 regulatory subunit Bdelta)
- KMT2C (lysine methyltransferase 2C)
- WTIP (WT1 interacting protein)
- HMGN4 (high mobility group nucleosomal binding domain 4)
- YWHAE (tyrosine 3-monooxygenase/tryptophan 5-monooxygenase activation protein epsilon)
- PRR3 (proline rich 3)
- C1QBP (complement C1q binding protein)
- COTL1 (coactosin like F-actin binding protein 1)
- PPFIBP1 (PPFIB scaffold protein 1)
- RPL26L1 (ribosomal protein L26 like 1)
- EEF2 (eukaryotic translation elongation factor 2)
- NEK2 (NIMA related kinase 2)
- BRD9 (bromodomain containing 9)
- RPL12 (ribosomal protein L12)
- ARL4C (ARF like GTPase 4C)
- TRIM68 (tripartite motif containing 68)
- CAPRIN2 (caprin family member 2)
- EEF1A1P5 (eukaryotic translation elongation factor 1 alpha 1 pseudogene 5)
- CCDC57 (coiled-coil domain containing 57)
- NHP2 (NHP2 ribonucleoprotein)
- LRRFIP1 (LRR binding FLII interacting protein 1)
- SMN1 (survival of motor neuron 1, telomeric)
- ACP1 (acid phosphatase 1)
- ZNRF1 (zinc and ring finger 1)
- HSPA5 (heat shock protein family A (Hsp70) member 5)
- UBE2L6 (ubiquitin conjugating enzyme E2 L6)
- HMGB2 (high mobility group box 2)
- HAL (histidine ammonia-lyase)
- HMGB1 (high mobility group box 1)
- NR4A2 (nuclear receptor subfamily 4 group A member 2)
- CCSAP (centriole, cilia and spindle associated protein)
- REEP5 (receptor accessory protein 5)
- TLE5 (TLE family member 5, transcriptional modulator)
- HNRNPK (heterogeneous nuclear ribonucleoprotein K)
- RNF5 (ring finger protein 5)
- TMTC2 (transmembrane O-mannosyltransferase targeting cadherins 2)
- BHLHE40 (basic helix-loop-helix family member e40)
- H1-6 (H1.6 linker histone, cluster member)
- RPL15 (ribosomal protein L15)
- CBX3 (chromobox 3)
- RANBP1 (RAN binding protein 1)
- GNAS (GNAS complex locus)
- RPS14 (ribosomal protein S14)
- HSPA8 (heat shock protein family A (Hsp70) member 8)
- ABCC9 (ATP binding cassette subfamily C member 9)
- H2BC18 (H2B clustered histone 18)
- MEX3C (mex-3 RNA binding family member C)
- TFCP2L1 (transcription factor CP2 like 1)
- TXN (thioredoxin)
- MTG1 (mitochondrial ribosome associated GTPase 1)
- UTP14C (UTP14C small subunit processome component)
- SMIM12 (small integral membrane protein 12)
- CALR (calreticulin)
- MT1L (metallothionein 1L (pseudogene))
- PIGX (phosphatidylinositol glycan anchor biosynthesis class X)
- XBP1 (X-box binding protein 1)
- RPL23 (ribosomal protein L23)
- ELOF1 (elongation factor 1)
- CBFA2T2 (CBFA2/RUNX1 partner transcriptional co-repressor 2)
- RPL18 (ribosomal protein L18)
- TYSND1 (trypsin like peroxisomal matrix peptidase 1)
- ZNF436 (zinc finger protein 436)
- INO80C (INO80 complex subunit C)
- SEC61A1 (SEC61 translocon subunit alpha 1)
- TPM4 (tropomyosin 4)
- ERCC1 (ERCC excision repair 1, endonuclease non-catalytic subunit)
- EIF1AX (eukaryotic translation initiation factor 1A X-linked)
- ELAVL1 (ELAV like RNA binding protein 1)
- HSPB1 (heat shock protein family B (small) member 1)
- KLHL18 (kelch like family member 18)
- MKRN1 (makorin ring finger protein 1)
- MAP2K2 (mitogen-activated protein kinase kinase 2)
- PCBP1 (poly(rC) binding protein 1)
- ITGB3BP (integrin subunit beta 3 binding protein)
- HSPD1 (heat shock protein family D (Hsp60) member 1)
- PRKCB (protein kinase C beta)

Low expression (100):
AZGP1, OTC, COL7A1, CCAR2, COL1A1, ORC3, ZNF394, GLMP, B4GALT7, RAP1B, ZNF775, BSDC1, ARL6IP6, CALU, TLR3, ZNF584, RITA1, ACTN4, NCAM1, EPHA4, TOMM7, SON, ALS2CL, UQCR10, PIP,
DUOX1, TMEM97, IFITM3, MCRIP1, MOSPD3, C19orf44, GRAMD2B, LAMA1, PPIE, OTUD7A, SLC35A1, TSEN15, ZNF485, PDGFRL, SAC3D1, CNTLN, SELENOK, SERINC3, SLC25A21, ATP6V1F, TMEM64, CD81, SPATA13, GSTA1, MAGEA12,
FLNB, F13A1, RIN3, ANKRD36, HACE1, NIPA2, BAHCC1, TMEM106C, CD63, AGFG2, RND3, CYBRD1, SMIM26, UBXN8, AARS1, DDX60L, EMP3, PLEKHM1, KDELR1, CA8, DKK1, MYOM3, AGTPBP1, ABRACL, DNAH1,
SLC39A3, PLPP2, ACTB, OBSL1, PLXNB1, GUK1, FLNA, ZBTB6, DST, PUM1, NOMO1, TSPAN9, RCAN1, FBF1, CTSA, PNKD, SULF2, ERICH5, COPS7B, CHST7, CHAC1, COL11A1, FCHO1, CCNA1, BMPR2

Link: https://pubchem.ncbi.nlm.nih.gov/compound/43157
